Organism: Homo sapiens
Source: Harmonizome dataset GEO Signatures of Differentially Expressed Genes for Gene Perturbations
Set type: gene perturbation
Association: gene-gene associations by differential expression of gene A following perturbation of gene B
Measurement: gene expression by microarray

Increased expression (237):
ABCC4, ABHD2, ACSBG2, ADD3, ADGRE1, ADGRG3, AGXT, AKTIP, ALS2CL, ANPEP, ANXA2P2, ANXA3, AOC1, APLP2, ARHGEF12, B4GALT4, BICD2, BLVRB, BPI, CALD1, CAPN15, CASP10, CBARP, CCDC15, CCNA1,
CCND3, CD28, CD300A, CD82, CDC14A, CDH22, CEBPE, CHCHD3, CHFR, CISD1, CRK, CSDE1, CSF3R, CSGALNACT1, CYP17A1, CYP2R1, CYP4F3, DDA1, DEFA4, DHRS9, DNAJC16, DNASE1L1, DOK3, DUSP5, DYNLRB1,
DZIP3, ENTPD2, ESD, ETV1, F3, FABP3P2, FAM90A1, FCN1, FIP1L1, FLJ11710, FMO5, FPR2, FYCO1, GCA, GCAT, GCNT1, GJB1, GMPPB, GNL2, GOLGA8G, GPR183, GPR87, GRIA3, GSN, GTF2A2,
GTF2I, H1-2, H2AC17, H2AZ1, HAUS4, HDAC11, HIGD1A, HIPK2, HIVEP1, HIVEP2, HK3, HSD17B10, ID2, IGFBP2, IGSF6, IL18, ITGA10, ITGA3, ITGAX, ITM2A, ITSN2, KAT2B, KCNA5, KIF1C, LDHC,
LECT2, LFNG, LGR5, LIMCH1, LIN7A, LOC257152, LRP10, LTBR, LURAP1L, LXN, LYRM2, MAGEB2, MAP3K9, MARCHF3, MARCHF6, MMADHC, MMP9, MMRN1, MOK, MSX2, MTM1, MTMR11, MVK, MXRA7, MYBPH,
NAA15, NACC2, NDUFS7, NETO2, NFKBIA, NIBAN1, NMT1, NOP14-AS1, NOSIP, NPHP4, NR0B1, NR1H2, NRF1, NRTN, NYX, ORM1, OSBPL1A, P2RY1, PAGE4, PAM, PANK4, PAXIP1, PCDHB8, PCYOX1, PDCD6IPP2,
PGF, PKIG, PLAAT2, PLAUR, PMS2P1, POFUT1, POLR2G, PPA1, PPP4R4, PRG2, PRKCZ, PSKH1, PSTPIP2, PTX3, PUDP, RAB7A, RAC2, RALYL, RAP2C, RASA4, RDX, RGL1, RINT1, RNASE2, RPL13P5,
RPL7A, RPS17, RPS24, RPS7, RRAGD, RTEL1, RUFY2, SACK1E, SDC2, SEC22A, SELL, SERPINB10, SERPINB13, SETX, SHMT2, SIGLEC5, SIK1, SIRT4, SLC22A1, SLC26A6, SLC27A3, SLC30A5, SLC34A1, SLC36A1, SLC4A10,
SLCO5A1, SMAD7, SMC1A, SNX7, SPA17, SPAG1, SPATA2L, STX11, SULT1A1, SUPT6H, TAF13, TAT, TBC1D16, TBCCD1, TBL2, TCF7L2, TGFBR1, THOC5, THOC7, TM2D1, TMEM156, TMEM45A, TNKS, TRIM36, TRPC4AP,
TUG1, UBTD1, UGGT2, VPS4A, WSB2, WT1-AS, XRCC6, YME1L1, ZCCHC4, ZFP36L2, ZFY, ZKSCAN8

Decreased expression (238):
AAGAB, ADA2, ADGRA2, AGPAT5, ANKRD28, ANXA2, AP3M2, APH1B, APOA4, ARHGAP35, ARHGAP5, ARHGEF40, ASS1, ATP6V1A, BAG2, BBOX1, BCHE, BDKRB2, BEST1, BFSP1, BGLAP, BIK, BST2, BTK, C1QA,
C3AR1, C8orf33, CACNG4, CCDC9, CCL4, CCNB1IP1, CCNB2, CCNT1, CD70, CD86, CDC23, CDH18, CHML, CHMP6, CHST2, CITED2, CLEC7A, CLK3, CNOT6, COPS6, COPZ2, CTDNEP1, CTSF, CTSG, CX3CR1,
CYP4F12, DCAF16, DCP2, DCTN6, DDHD2, DDI2, DDX23, DDX5, DEFB1, DENND2D, DGKG, DHRS2, DIAPH2-AS1, DNAJC12, EEF1A2, EFNA2, ELAC2, ELL, ENPP2, ERC2, ERV3-2, ESYT1, EVI5, EXTL1, EZH1,
FADS1, FAM3C, FAS, FGGY, FLJ42627, FLNB, FLT3LG, FOXA1, FSTL3, FZD4, GAB2, GAL, GCNT3, GET1, GIPC2, GNA15, GPR20, GPT, GRAMD1B, GSK3B, GSTA3, GYPB, H3C10, HAL, HBBP1,
HDAC6, HERC5, HIGD2A, HK1, HMGB1, HMGN3, HOMER3, HOXA9, HTR3A, IER3IP1, IL23A, IL7R, INE1, ING4, INPP5J, IRF8, ITM2C, KIAA1614, KIFBP, KLRC3, KYAT3, LHX6, LILRA5, LINC01278, LOC391020,
LPAR6, LPXN, LYRM1, MARCO, MARK1, MC5R, MCFD2, MCTP1, MED21, METTL3, MLEC, MSRB2, MST1, MUC2, MYL11, MYOD1, NACA, NOL11, NR1H3, NXPH4, OMG, OR1F1, P4HA1, PAGR1, PARP1,
PC, PDAP1, PDCD4, PFDN4, PFDN6, PFKM, PHF21A, PLEK, PMM2, PMS2P2, POLE3, PRDM8, PSMA2, PSMD8, RAB35, RABEP1, RABGGTA, RAD21, RAPGEF2, RBM47, RECQL5, RFPL1S, RFPL3, RMND5B, RND2,
RNF170, RNF38, RPE, RPL17, RPL30, RPS4Y1, RTN3, RUFY1, SCAMP1, SEMA3G, SF3A3, SINHCAF, SKAP1, SLC10A2, SLC15A3, SLC17A4, SLC1A3, SLC25A20, SLC68A1, SLC6A3, SLC6A5, SORL1, SPAST, SPATS2L, SPHAR,
SPINT2, SRGAP2, SYNJ2BP, SYP, TAF5L, TAX1BP1, TBC1D22A, TBKBP1, TERT, THPO, TLR2, TMEM14A, TMEM184B, TNF, TNFSF10, TOM1L1, TPST1, TRA2B, TRPM4, TSPAN3, TUBBP5, UBE2J1, UBE2N, UBE2NL, UBE2Z,
UBQLN4, UPK3A, VRTN, WASF1, WWC3, ZCCHC2, ZFP30, ZNF257, ZNF365, ZNF384, ZNF460, ZNF629, ZNF667

Set: GSK3B_KD_GDS4305_179_human_HL-60 acute myeloid leukemia cell line
Study: GDS4305
Link: http://www.ncbi.nlm.nih.gov/geo/query/acc.cgi?acc=GDS4305
